# MGS1057 Murine C2C12 myotube 48h diff v 24h diff GSE16992

Organism: Mus musculus
Source: Enrichr library SysMyo Muscle Gene Sets
Set type: genes differentially expressed in disease samples or models against controls
Resource: http://sys-myo.rhcloud.com/

Up-regulated or higher (147):
1810014B01Rik, 2310043M15Rik, Aacs, Abtb2, Actn3, Adamtsl2, Adgrg1, Adss1, Ahr, Aldh1l2, Ankrd2, Arhgap11a, Art1, Atp1b1, Aurka, Best1, Bhlhe40, Birc5, Bub1, Bub1b, Cacna1s, Casq1, Cavin4, Ccn1, Ccna2,
Cdc20, Cdkn2d, Cdr2, Cenpa, Cep55, Chst13, Cilp, Cip2a, Ckap2l, Cnn1, Cnot7, Col1a1, Col8a1, Cox6a2, Cox8b, Cspg4, Csrp2, Csrp3, Cyp51, Ddx39a, Duoxa1, Dusp28, E2f7, Ebp, Egln3,
Endod1, Eno3, Fads2, Fbxw7, Fgfbp1, Fn3k, Foxb2, Foxs1, Fstl3, Fxyd6, Gas2l3, Gpsm2, H2az1, H2bc4, Hbegf, Hprt1, Hspb6, Hspb7, Htr2b, Ier5, Igha, Kctd11, Kif20a, Klhl30, Krt14,
Lipt1, Lmod2, Mb, Mcm5, Mef2c, Melk, Mfap5, Mfsd2a, Mgll, Mpi, Msmo1, Myl2, Mymx, Myom2, Nars1, Ncam1, Ncapd2, Ncapg, Ndc80, Ndrg4, Ndufs4, Ngef, Nudcd2, Nup93, Pbk,
Pdgfb, Pgap4, Pimreg, Pmaip1, Porcn, Postn, Ppp1r13l, Prc1, Pstpip1, Pstpip2, Pttg1, Pvalb, Rab38, Racgap1, Rfc5, Rrad, Rrm2, Sc5d, Sgo1, Shisa4, Shmt2, Slc20a1, Snx7, Acat2, Spag5,
St8sia2, Synpo2l, Tacc3, Tas1r1, Tcap, Tdrkh, Tgfb1, Timp3, Tmbim1, Tmem182, Tmem62, Tnfrsf12a, Tnnt3, Trac, Ttk, Ttll5, Ube3d, Unc13d, Usp39, Vamp5, Wnt10a, Rad51

Study: GSE16992
